Organism: Homo sapiens
Source: Enrichr library LINCS L1000 Chem Pert
Set type: genes differentially expressed after treatment with a drug or compound
Resource: https://clue.io/

Up-regulated or higher (113):
- TAPBPL (TAP binding protein like)
- PLPBP (pyridoxal phosphate binding protein)
- EI24 (EI24 autophagy associated transmembrane protein)
- PRPF18 (pre-mRNA processing factor 18)
- IFT81 (intraflagellar transport 81)
- TNK2 (tyrosine kinase non receptor 2)
- SFRP1 (secreted frizzled related protein 1)
- COPZ2 (coat protein complex I subunit zeta 2)
- TAF1A (TATA-box binding protein associated factor, RNA polymerase I subunit A)
- USP22 (ubiquitin specific peptidase 22)
- PPFIBP2 (PPFIB scaffold protein 2)
- EPS8 (EGFR pathway substrate 8, signaling adaptor)
- TCP11L1 (t-complex 11 like 1)
- NOX4 (NADPH oxidase 4)
- PGGT1B (protein geranylgeranyltransferase type I subunit beta)
- NPAS1 (neuronal PAS domain protein 1)
- ASMTL (acetylserotonin O-methyltransferase like)
- CHAC1 (ChaC glutathione specific gamma-glutamylcyclotransferase 1)
- NOS2 (nitric oxide synthase 2)
- SPICE1 (spindle and centriole associated protein 1)
- AKAP13 (A-kinase anchoring protein 13)
- AGO2 (argonaute RISC catalytic component 2)
- H2BC8 (H2B clustered histone 8)
- PATJ (PATJ crumbs cell polarity complex component)
- UBR7 (ubiquitin protein ligase E3 component n-recognin 7)
- GCLC (glutamate-cysteine ligase catalytic subunit)
- ARID5B (AT-rich interaction domain 5B)
- CTSB (cathepsin B)
- KDM4A (lysine demethylase 4A)
- TBC1D1 (TBC1 domain family member 1)
- DYSF (dysferlin)
- GTF3C5 (general transcription factor IIIC subunit 5)
- ADH5 (alcohol dehydrogenase 5 (class III), chi polypeptide)
- CAV2 (caveolin 2)
- DKFZP434A062 (uncharacterized LOC26102)
- STUM (stum, mechanosensory transduction mediator homolog)
- CDC20 (cell division cycle 20)
- TCF12 (transcription factor 12)
- JMJD7 (jumonji domain containing 7)
- PRR14 (proline rich 14)
- ITPR1 (inositol 1,4,5-trisphosphate receptor type 1)
- GUF1 (GTP binding elongation factor GUF1)
- ID4 (inhibitor of DNA binding 4)
- DNAJC6 (DnaJ heat shock protein family (Hsp40) member C6)
- ALDH1L1 (aldehyde dehydrogenase 1 family member L1)
- COPZ1 (coat protein complex I subunit zeta 1)
- DTX2 (deltex E3 ubiquitin ligase 2)
- AAGAB (alpha and gamma adaptin binding protein)
- ZNF407 (zinc finger protein 407)
- TFAP2A (transcription factor AP-2 alpha)
- ACAA2 (acetyl-CoA acyltransferase 2)
- SLC19A4P (solute carrier family 19 member 4, pseudogene)
- INTS9 (integrator complex subunit 9)
- HSPA13 (heat shock protein family A (Hsp70) member 13)
- LAMP2 (lysosome associated membrane protein 2)
- HACL2 (2-hydroxyacyl-CoA lyase 2)
- PAGR1 (PAXIP1 associated glutamate rich protein 1)
- KCNJ16 (potassium inwardly rectifying channel subfamily J member 16)
- MPZL1 (myelin protein zero like 1)
- IL16 (interleukin 16)
- KCNMA1 (potassium calcium-activated channel subfamily M alpha 1)
- MARS1 (methionyl-tRNA synthetase 1)
- ITPK1 (inositol-tetrakisphosphate 1-kinase)
- CDC14A (cell division cycle 14A)
- NR4A3 (nuclear receptor subfamily 4 group A member 3)
- TM6SF1 (transmembrane 6 superfamily member 1)
- PCLAF (PCNA clamp associated factor)
- HUS1 (HUS1 checkpoint clamp component)
- CA3 (carbonic anhydrase 3)
- CCHCR1 (coiled-coil alpha-helical rod protein 1)
- ULK2 (unc-51 like autophagy activating kinase 2)
- DNMT1 (DNA methyltransferase 1)
- LOC145678
- NRXN2 (neurexin 2)
- COL10A1 (collagen type X alpha 1 chain)
- IFT122 (intraflagellar transport 122)
- NRF1 (nuclear respiratory factor 1)
- MPP3 (MAGUK p55 scaffold protein 3)
- RAD50 (RAD50 double strand break repair protein)
- KCNK5 (potassium two pore domain channel subfamily K member 5)
- ITGA4 (integrin subunit alpha 4)
- CCND2 (cyclin D2)
- CCKBR (cholecystokinin B receptor)
- NUDT9 (nudix hydrolase 9)
- IDUA (alpha-L-iduronidase)
- KIAA0509
- HOMER2 (homer scaffold protein 2)
- PRNP (prion protein (Kanno blood group))
- PNP (purine nucleoside phosphorylase)
- OGT (O-linked N-acetylglucosamine (GlcNAc) transferase)
- KCND3 (potassium voltage-gated channel subfamily D member 3)
- YRDC (yrdC N6-threonylcarbamoyltransferase domain containing)
- PMP22 (peripheral myelin protein 22)
- CEP76 (centrosomal protein 76)
- NPBWR2 (neuropeptides B and W receptor 2)
- COIL (coilin)
- DTL (denticleless E3 ubiquitin protein ligase adapter)
- FBXO9 (F-box protein 9)
- ANKRA2 (ankyrin repeat family A member 2)
- CTNNAL1 (catenin alpha like 1)
- ATN1 (atrophin 1)
- ADGRG1 (adhesion G protein-coupled receptor G1)
- CEP104 (centrosomal protein 104)
- KLHL20 (kelch like family member 20)
- ZNF365 (zinc finger protein 365)
- HTR5A (5-hydroxytryptamine receptor 5A)
- HUNK (hormonally up-regulated Neu-associated kinase)
- MAP7 (microtubule associated protein 7)
- KHDRBS1 (KH RNA binding domain containing, signal transduction associated 1)
- P2RY2 (purinergic receptor P2Y2)
- PTGDR (prostaglandin D2 receptor)
- SULT1E1 (sulfotransferase family 1E member 1)
- FBXO7 (F-box protein 7)

Down-regulated or lower (124):
ABCD1, ABLIM1, ACAP1, ACOT9, ACTB, ACVR2B, ACVRL1, ADGRB3, AGK, AGPAT1, AK2, AKT2, ALDH7A1, ALX3, ANK3, AOAH, ARFRP1, ARHGAP15, ARHGAP35, ARID5A, ARL6IP4, ARPP19, ATP2A3, ATP2C1, ATXN10,
B4GALT1, BACE2, BCAN, BCLAF1, BEX4, BRAP, BTG3, C2, C6orf47, CARHSP1, CASP2, CASP6, CCL11, CCL5, CD207, CD24, CD68, CDC16, CDC23, CDH2, CDK17, CENPE, CEP135, CEP83, CHRNA9,
CIRBP, COASY, COG7, COL1A1, COMT, COX5B, CPNE6, CREBBP, CRIM1, CSNK2A1, CSTF1, CTNND1, CXCR3, CYB5B, DENND3, DLGAP4, DNPH1, DOK4, EBNA1BP2, EGR1, EGR4, EHMT1, ELAVL1, ENG, EPHA3,
FAM111A, FAM163A, FERMT2, FGFR2, GABRA2, GALR3, GAR1, GART, GATA3, GHRHR, GLP2R, GNAT1, GREM2, GYG2, HADHB, HNRNPH2, HSPA1A, HSPB1, IL4R, LSR, MAPKAPK5, NISCH, NRAS, NUP93, OXCT1,
PIP4K2B, PPARG, PPIG, PRKACA, PTBP2, QTGAL, RAI14, REX1BD, RUVBL1, SLC25A16, SLC35F6, SMNDC1, SOCS2, STAMBP, TARBP1, TMEM242, TSEN2, TSPAN6, TSR3, TXLNA, URI1, UTP25, VAT1, ZNF862

Gene set: CPC006 SKM1 6H-BRD-A36630025-0.35
